Organism: Homo sapiens
Source: Harmonizome dataset Tahoe Therapeutics Tahoe 100M Perturbation Atlas
Set type: drug perturbation
Association: gene-drug perturbation associations by differential expression of gene following drug perturbation
Measurement: gene expression by RNA-seq

Increased expression (100):
PDE4D HDAC9 RPL3 EZR ITGB1 FLNB EEF2 PDGFC ZEB1 LDHA EXT1 SAMD4A PICALM NCEH1 TPM4 RTN4 ZNF608 AHNAK MYOF CD55 ZFAND3 PPP3CA CREB5 EEF1A1 DUSP4
ANXA1 BMP2K INPP4B LOXL3 PDE4B CRIM1 LPP SPTAN1 RAB27B SLC9D1 PPP1R15A SPATS2L JMJD1C TXNIP HSPA8 SLC38A2 BACH2 DYNC1H1 SGMS2 ALDH1A2 RUSC2 TEAD1 UBC MINDY2 TACC2
EIF4A2 KPNA4 FAT1 APLP2 CCSER2 ANLN EML4 ANK2 FER1L6 PRPF38B SGMS1 SPTBN1 CLIP1 CLIC4 TSC22D1 CPNE1 ATP9B DUSP16 FNIP1 NFAT5 HIVEP2 GLI2 RPS6KA3 ZNF217 XIRP2
CAMTA1 RPL4 FAM91A1 JUN YAP1 CYTH3 MAST2 GLS2 ADAM9 ERRFI1 LIMD1 INTS6 PKM ATOSA TASOR2 TBL1XR1 STX18 PTPN11 ETS1 CTBP2 TUFT1 CYFIP1 RPS4Y1 TSC22D2 TRIO

Decreased expression (100):
PTMA, GAPDH, TPT1, RBMS3, HSP90B1, CPED1, RPS6, FOXP1, RPL35A, CAMKMT, VCL, ACTG1, TNFRSF11B, B3GALT1, RPLP1, CALM2, NFIA, NUCKS1, RPS8, CACNB4, RPLP0, IMMP2L, RPL34, PABPC1, PFN1,
HSPB1, DLG1, RPS19, HSP90AA1, CENPF, RPL12, RPS23, RPLP2, RPL26, HSPD1, RPL36, S100A4, RPL9, NAV2, RPS21, TOP2A, SCD, RPS14, B2M, RPS24, RPL37A, SMC3, FTL, DUSP6, ZMYND8,
RPS3, S100A9, GPHN, RPS27A, NEBL, TPI1, EXOC6B, STAT1, ARL6IP1, NAP1L1, TUBA1B, HSPA5, RPL11, KPNB1, KHDRBS1, S100A6, LOC102724023, POTEF, RPS13, RPL23, BMP10, SMC4, EHBP1, AP3B1, DPYD,
TUBB, RPL31, TUBB4B, GNAS, RPS25, PRDX2, SEMA3A, UQCRB, SLC1A3, RPL27A, NQO1, PATJ, RPL7A, VDAC1, CBX3, HNRNPA2B1, HMGB1, NBEA, TMSB10, CALM1, RPL19, GOLGA4, RPL36A, RPL30, CYB5B

Gene set: vincristine_SNU-1
vincristine perturbation in SNU-1 cell line (Tahoe Therapeutics)
